LUC7L2
Homo sapiens, CM4AI KOLF21J CRISPRi Gene Perturbation Atlas, Harmonizome

Up-regulated genes (270):
SLC28A1 SPDYC ARR3 G0S2 EFHB GPR12 ARSI KLHL6 DAPL1 GYPE AJM1 TPTE2 LRRC63 LGALS14 CMTM2 ATF6B FAM228A CALN1 ZNF804B EXOC3L1 ZNF497 CACNG3 NIM1K OOSP1 TICAM1
STK26 RELN PDC BPIFB4 NLRP1 ZNF616 FAM163A NLRP5 GDF10 MAEL RNF126 SPEF2 TBATA OXCT2 FAM153A TNFRSF18 NMUR2 HTR4 ADCY4 GATA4 C16orf78 MYO19 C6orf58 ADGRV1 CCDC154
NEU4 USP39 TSLP YIPF7 RASA4 MAGEC3 RIMS3 POLR2D PSTPIP1 FAM110D HSF4 STYXL2 DCAF8L2 BTBD16 MEIS2 ABCG8 PLA2G4E TSLIG3C ABI3 IL1R1 P2RX2 ATP11A RBM20 C1QTNF2 TCAP
F2RL3 GPS1 GOLGA6C NOL4 GPR149 BTBD19 FLI1 TUBA4B ARL5C RFNG TAGLN3 KIF1A PSD4 SEPTIN3 LAMA4 ABCB11 STPG3 SI KCNB2 LURAP1L TMEM233 GOLGA6L7 NOS2 ZUP1 DHH
SPEM2 DYDC2 MTMR8 AGXT2 NPAP1 SPATA6L CDHR5 CRKL CCDC194 TRHR SMIM22 BUD23 RBM48 ZNF843 DEFB108B HSPA1L SLC16A8 NOL12 TRPM2 SNU13 CSF1R CAMK2A STAR KLF1 TOMM22
SPAG1 NANOGP8 RGS4 RAX2 DUOXA1 DEPP1 COL11A2 SLC39A5 RRP8 POMGNT1 NPAS4 TRIP11 TRIM16 TSPYL2 MYBPHL ATP5MGL KCNV2 GFAP CAPN13 CHMP6 IL1RAPL2 BRICD5 ANKRD63 MKNK2 TMC3
NLRC3 SPMAP2L SLC4A9 ANKRD61 SH2D7 WBP1L NACA2 BTLA CFAP54 LANCL2 ZC3H18 IRX3 RPS6KB2 ZNF641 MLN ANGPTL5 GCLC PRG4 CH25H HNF1A C2CD4D SGPP2 OTOA KASH5 SHC2
PLD1 CYP26B1 RUNX3 HPX CD160 GLOD5 MANSC4 GTSF1 TRIM29 CD6 FCMR DRD2 ALOX12 WDR64 RPP30 SLC23A1 OR8D4 CCDC158 SIGIRR IMPG1 CLC PRSS22 OR2H2 IZUMO2 MMS22L
LOC122455342 SPINK14 VPS8 SNTN NPIPA6 TCF21 PALLD CCDC198 S100PBP ANKRD55 SLC25A38 OR52N1 UCK2 C1QL2 GDF7 MINDY4B LGSN SASH3 ZNF503 AMER3 ARL6 PNMA5 SPRR2F ASTL DBH
GBP2 FAM216B PLEK2 OR1L8 MSMP PROX2 GNPDA2 CNDP1 UTS2B TMC2 PNMA6A TGM6 CATSPERZ UQCRFS1 ARHGAP22 AFG3L2 KIF2A SFXN5 LPO ACADL IL19 SLC22A7 ZNF391 LRIG2 GARIN4
PLAAT4 GOLGA8M KYNU SLC6A2 GGACT FGD3 ODAD1 MICAL3 CGB7 NDP KCNA6 CAV1 MUC20 CD180 HIGD2B NCAN TAF1L FGF8 MTHFD1 SNED1
